Delamanid_MIA PaCa-2
Homo sapiens, Harmonizome dataset Tahoe Therapeutics Tahoe 100M Perturbation Atlas

Delamanid perturbation in MIA PaCa-2 cell line (Tahoe Therapeutics)

Set type: drug perturbation
Association: gene-drug perturbation associations by differential expression of gene following drug perturbation
Measurement: gene expression by RNA-seq

Increased expression (100):
EEF2, TMSB4X, FTH1, GPRC5A, EZR, CAPRIN2, CALR, ACTG1, LOXL2, APP, MACF1, SRRM2, FMNL2, ITPR3, MYH9, ENO2, HOOK2, P4HB, HSPA9, FLNB, JUN, SPAG9, PLEKHA4, ATP2B4, PODXL,
DYNC1H1, DDIT4, RPL3, HSPA8, GBE1, RAI1, PPP1R15A, PTMA, SMAD3, POTEF, ERC1, MYOF, NAV2, DSCAM, EIF4H, MCL1, ASAP1, CLIP2, KMT2E, YWHAQ, YEATS2, VEGFA, RPN1, SERPINE1, TXNRD1,
GNPDA1, POLR2A, SLC4A7, WWTR1, SDC4, PPFIA4, SUPT5H, CEP250, IGFBP6, CSNK1A1, MKI67, KCNMA1, DOCK11, EEF1G, TPM3, EIF4A1, DNAJC5, BRD2, NPM1, HELZ, PLEC, KTN1, RPL7A, SFTPA2, ADM,
YWHAZ, SERPINA3, SET, PCDH1, ZNF160, BCAR3, SMG1, CNBP, APLP2, UPP1, ZMIZ1, NFKBIA, EIF3A, DDX39B, ADAM17, HSP90AB1, ANXA1, BNIP3L, ESYT2, HSPG2, EHBP1L1, YWHAG, EIF4A2, SLCO4A1, YBX1

Decreased expression (100):
- HSPA5 (heat shock protein family A (Hsp70) member 5)
- VIM (vimentin)
- TP63 (tumor protein p63)
- TPT1 (tumor protein, translationally-controlled 1)
- RPL35A (ribosomal protein L35a)
- MT2A (metallothionein 2A)
- RPS8 (ribosomal protein S8)
- RPS6 (ribosomal protein S6)
- HSP90B1 (heat shock protein 90 beta family member 1)
- RPL34 (ribosomal protein L34)
- CADM2 (cell adhesion molecule 2)
- RPLP0 (ribosomal protein lateral stalk subunit P0)
- RPLP2 (ribosomal protein lateral stalk subunit P2)
- RPLP1 (ribosomal protein lateral stalk subunit P1)
- RPS24 (ribosomal protein S24)
- SEMA3A (semaphorin 3A)
- TMSB10 (thymosin beta 10)
- GAPDH (glyceraldehyde-3-phosphate dehydrogenase)
- DPYD (dihydropyrimidine dehydrogenase)
- RPS19 (ribosomal protein S19)
- RPS23 (ribosomal protein S23)
- ERO1A (endoplasmic reticulum oxidoreductase 1 alpha)
- RPS13 (ribosomal protein S13)
- RPL31 (ribosomal protein L31)
- MT1E (metallothionein 1E)
- RPL37 (ribosomal protein L37)
- RPL36A (ribosomal protein L36a)
- RPL26 (ribosomal protein L26)
- ARID4B (AT-rich interaction domain 4B)
- RPS12 (ribosomal protein S12)
- IFI6 (interferon alpha inducible protein 6)
- CALM2 (calmodulin 2)
- PARP14 (poly(ADP-ribose) polymerase family member 14)
- CD44 (CD44 molecule (IN blood group))
- S100A9 (S100 calcium binding protein A9)
- RPS25 (ribosomal protein S25)
- RPS27A (ribosomal protein S27a)
- GCLM (glutamate-cysteine ligase modifier subunit)
- ADGRG6 (adhesion G protein-coupled receptor G6)
- WARS1 (tryptophanyl-tRNA synthetase 1)
- RPL9 (ribosomal protein L9)
- HMGB1 (high mobility group box 1)
- RPL12 (ribosomal protein L12)
- RPS21 (ribosomal protein S21)
- HSP90AA1 (heat shock protein 90 alpha family class A member 1)
- RPS27 (ribosomal protein S27)
- PHLDA1 (pleckstrin homology like domain family A member 1)
- RPS14 (ribosomal protein S14)
- RPS28 (ribosomal protein S28)
- RPL27A (ribosomal protein L27a)
- MT1X (metallothionein 1X)
- NUCKS1 (nuclear casein kinase and cyclin dependent kinase substrate 1)
- CANX (calnexin)
- NAP1L1 (nucleosome assembly protein 1 like 1)
- IFIH1 (interferon induced with helicase C domain 1)
- RPL36 (ribosomal protein L36)
- STAT1 (signal transducer and activator of transcription 1)
- RPL38 (ribosomal protein L38)
- SRGN (serglycin)
- ARL6IP1 (ARL6 interacting reticulophagy regulator 1)
- RPS20 (ribosomal protein S20)
- IFIT3 (interferon induced protein with tetratricopeptide repeats 3)
- RPS29 (ribosomal protein S29)
- HMGA1 (high mobility group AT-hook 1)
- DDX60L (DExD/H-box 60 like)
- PDIA3 (protein disulfide isomerase family A member 3)
- SEMA3C (semaphorin 3C)
- FTL (ferritin light chain)
- TAX1BP1 (Tax1 binding protein 1)
- RPS16 (ribosomal protein S16)
- RPL10A (ribosomal protein L10a)
- NIPSNAP2 (nipsnap homolog 2)
- DEK (DEK proto-oncogene)
- SP100 (SP100 nuclear body protein)
- AP3B1 (adaptor related protein complex 3 subunit beta 1)
- PLSCR1 (phospholipid scramblase 1)
- PHLDB2 (pleckstrin homology like domain family B member 2)
- CDK6 (cyclin dependent kinase 6)
- RPL35 (ribosomal protein L35)
- S100A10 (S100 calcium binding protein A10)
- NFE2L2 (NFE2 like bZIP transcription factor 2)
- MYL12B (myosin light chain 12B)
- PFN1 (profilin 1)
- NOP58 (NOP58 ribonucleoprotein)
- CSE1L (chromosome segregation 1 like)
- CFAP299 (cilia and flagella associated protein 299)
- LRPPRC (leucine rich pentatricopeptide repeat containing)
- RPL27 (ribosomal protein L27)
- ZFR (zinc finger RNA binding protein)
- RPL32 (ribosomal protein L32)
- EIF2AK2 (eukaryotic translation initiation factor 2 alpha kinase 2)
- VDAC1 (voltage dependent anion channel 1)
- HIF1A (hypoxia inducible factor 1 subunit alpha)
- ZNF292 (zinc finger protein 292)
- SEPTIN7 (septin 7)
- FAF1 (Fas associated factor 1)
- DNAH14 (dynein axonemal heavy chain 14)
- TAF1D (TATA-box binding protein associated factor, RNA polymerase I subunit D)
- NFAT5 (nuclear factor of activated T cells 5)
- ZNF217 (zinc finger protein 217)
